Gene list: CPC010 HEPG2 6H-dactinomycin-10.0
Species: Homo sapiens
Database: Enrichr library LINCS L1000 Chem Pert
Set type: genes differentially expressed after treatment with a drug or compound
Resource: https://clue.io/

Up-regulated or higher (103):
- HNRNPA3 (heterogeneous nuclear ribonucleoprotein A3)
- NRP1 (neuropilin 1)
- HTR3A (5-hydroxytryptamine receptor 3A)
- PPFIBP2 (PPFIB scaffold protein 2)
- TGFB2 (transforming growth factor beta 2)
- ADCY9 (adenylate cyclase 9)
- IL12A (interleukin 12A)
- CHRNA2 (cholinergic receptor nicotinic alpha 2 subunit)
- NR0B1 (nuclear receptor subfamily 0 group B member 1)
- KDM4A (lysine demethylase 4A)
- NCK1 (NCK adaptor protein 1)
- ARHGAP19 (Rho GTPase activating protein 19)
- HAX1 (HCLS1 associated protein X-1)
- PPID (peptidylprolyl isomerase D)
- HTR2C (5-hydroxytryptamine receptor 2C)
- MSX1 (msh homeobox 1)
- NR0B2 (nuclear receptor subfamily 0 group B member 2)
- RETSAT (retinol saturase)
- KDELR2 (KDEL endoplasmic reticulum protein retention receptor 2)
- PRR16 (proline rich 16)
- HBB (hemoglobin subunit beta)
- TCP10L (t-complex 10 like)
- PHC1 (polyhomeotic homolog 1)
- IMPG1 (interphotoreceptor matrix proteoglycan 1)
- NR4A2 (nuclear receptor subfamily 4 group A member 2)
- RREB1 (ras responsive element binding protein 1)
- TBC1D1 (TBC1 domain family member 1)
- CCND2 (cyclin D2)
- NQO2 (N-ribosyldihydronicotinamide:quinone dehydrogenase 2)
- IGFALS (insulin like growth factor binding protein acid labile subunit)
- PPP1R7 (protein phosphatase 1 regulatory subunit 7)
- ID4 (inhibitor of DNA binding 4)
- UCP3 (uncoupling protein 3)
- IGSF3 (immunoglobulin superfamily member 3)
- ING1 (inhibitor of growth family member 1)
- MAPRE3 (microtubule associated protein RP/EB family member 3)
- KAZN (kazrin, periplakin interacting protein)
- LIMK2 (LIM domain kinase 2)
- ZNF83 (zinc finger protein 83)
- INO80B (INO80 complex subunit B)
- F3 (coagulation factor III, tissue factor)
- MAGOHB (mago homolog B, exon junction complex subunit)
- NOS2 (nitric oxide synthase 2)
- TGM2 (transglutaminase 2)
- DOCK6 (dedicator of cytokinesis 6)
- IQCH (IQ motif containing H)
- WFDC8 (WAP four-disulfide core domain 8)
- ATXN2L (ataxin 2 like)
- ALDH3A2 (aldehyde dehydrogenase 3 family member A2)
- ZBTB24 (zinc finger and BTB domain containing 24)
- PTPN13 (protein tyrosine phosphatase non-receptor type 13)
- PARD3 (par-3 family cell polarity regulator)
- BBIP1 (BBSome interacting protein 1)
- ZFAND5 (zinc finger AN1-type containing 5)
- ITGA2B (integrin subunit alpha 2b)
- SFRP1 (secreted frizzled related protein 1)
- TSSK2 (testis specific serine kinase 2)
- RASGRP2 (RAS guanyl releasing protein 2)
- CLCNKB (chloride voltage-gated channel Kb)
- KCNA3 (potassium voltage-gated channel subfamily A member 3)
- JUN (Jun proto-oncogene, AP-1 transcription factor subunit)
- IFI44L (interferon induced protein 44 like)
- PRAMEF11 (PRAME family member 11)
- PTMA (prothymosin alpha)
- ATP6V0A1 (ATPase H+ transporting V0 subunit a1)
- NSUN6 (NOP2/Sun RNA methyltransferase 6)
- IL22RA1 (interleukin 22 receptor subunit alpha 1)
- KRT4 (keratin 4)
- LAMA2 (laminin subunit alpha 2)
- PPIB (peptidylprolyl isomerase B)
- IQGAP1 (IQ motif containing GTPase activating protein 1)
- COPZ1 (coat protein complex I subunit zeta 1)
- HSPA1L (heat shock protein family A (Hsp70) member 1 like)
- ACAA2 (acetyl-CoA acyltransferase 2)
- IDS (iduronate 2-sulfatase)
- NOTCH2 (notch receptor 2)
- KRT5 (keratin 5)
- ITGA8 (integrin subunit alpha 8)
- AKAP17A (A-kinase anchoring protein 17A)
- IER3IP1 (immediate early response 3 interacting protein 1)
- PPIA (peptidylprolyl isomerase A)
- TP53AIP1 (tumor protein p53 regulated apoptosis inducing protein 1)
- PRAMEF12 (PRAME family member 12)
- INF2 (inverted formin 2)
- CEP76 (centrosomal protein 76)
- NR4A3 (nuclear receptor subfamily 4 group A member 3)
- DNMT1 (DNA methyltransferase 1)
- ZNF821 (zinc finger protein 821)
- PTPN22 (protein tyrosine phosphatase non-receptor type 22)
- HNRNPUL2 (heterogeneous nuclear ribonucleoprotein U like 2)
- TG (thyroglobulin)
- PLXNB2 (plexin B2)
- NOX1 (NADPH oxidase 1)
- GJB3 (gap junction protein beta 3)
- PRPF18 (pre-mRNA processing factor 18)
- ZNF512B (zinc finger protein 512B)
- CD3E (CD3 epsilon subunit of T-cell receptor complex)
- DTX2 (deltex E3 ubiquitin ligase 2)
- TAF1D (TATA-box binding protein associated factor, RNA polymerase I subunit D)
- CDKN1B (cyclin dependent kinase inhibitor 1B)
- CYP1A2 (cytochrome P450 family 1 subfamily A member 2)
- NOX4 (NADPH oxidase 4)
- FAM86B1 (family with sequence similarity 86 member B1 (gene/pseudogene))

Down-regulated or lower (157):
A1CF, ABCD2, ABCF1, ACO2, ACOX3, ADAM10, ADAMTS2, ADCK2, ADCY2, ADH5, ADK, AHSP, AIDA, ANGPTL2, ANXA5, AP3S2, APOE, AQP4, ARHGAP25, ARHGAP35, ARID3B, ARID5B, ARIH2, ARL4D, ARMCX6,
ARPP19, ASB1, ATF4, ATG3, ATP8B4, ATXN7L1, BCL2, BMP15, BMS1, BNC2, BNIP3L, BSPRY, BTC, C5, C6orf62, CA4, CACNB1, CALM1, CALU, CAPRIN1, CARMIL1, CASP3, CBR3, CCDC93, CCL5,
CCN2, CCND3, CCNT2, CCT8, CD163, CD2BP2, CD86, CD8A, CENPC, CEP85, CFLAR, CGGBP1, CGREF1, CHI3L1, CLDN11, CLPTM1, COL4A6, COPS7A, CPD, CRB1, CREBBP, CTF1, CTRL, CTTN, CUL4B,
CYBB, CYLD, CYP27B1, DAXX, DENR, DEPDC5, DHRS2, DMAC2L, DNAI2, DNAJA3, DNM1, DR1, EED, EGFR, EIF3M, ELAC1, EML3, ERAP1, ESS2, EXOC3, FBXL12, FFAR3, FGFR2, FOXA2, FOXC2,
FOXJ2, FOXO1, FTCD, GBX2, GJB1, GNAS, GNG11, GNPDA1, GOLPH3L, GOSR1, GTF2E2, GUCA1A, GYS1, HAND2, HCG4B, HDAC6, HFE, HIKESHI, HMG20B, HOXA10, HOXD11, HROB, ICAM1, ICAM3, IGHM,
JADE2, JMJD6, JPT2, KAT6A, KHDC4, KIF14, KLHL21, LIPA, LPGAT1, MAP2K5, MNAT1, NNT, OXA1L, PFKL, PHGDH, PLEKHH3, PLK1, PPAT, PSMD2, PVRIG, RAB3GAP1, RHOV, RPN1, SFN, SGCB,
SH3BP5, SMNDC1, SPAG7, STAT5B, TMCO1, USP14, ZNF586
